Organism: Homo sapiens
Source: Harmonizome dataset Tahoe Therapeutics Tahoe 100M Perturbation Atlas
Set type: drug perturbation
Association: gene-drug perturbation associations by differential expression of gene following drug perturbation
Measurement: gene expression by RNA-seq

Increased expression (100):
HSP90AA1, ASPH, MT2A, VIM, FTL, ITGA2, HSP90AB1, RPS12, B2M, ENO1, CTNNB1, CALM1, EREG, ATP2B1, TOP1, MBNL1, NPM1, PDE4D, NAMPT, FTH1, RPL26, CRIM1, YBX3, AREG, RPS3,
RPL9, DCBLD2, CD55, IFI6, NTN4, SVIL, ANKRD28, ATP1B1, LTBP1, KTN1, KCNQ5, OSMR, DUSP6, PRRC2C, TPT1, SH3KBP1, RACK1, YWHAZ, BZW1, RPL37A, AHR, HIPK2, PITPNC1, RPL12, TPM3,
FOXP1, ARHGAP5, CD44, PLOD2, TIMP1, TFPI, SMAD3, IFI16, SON, MAP3K5, CSDE1, SPATS2L, STAT1, SPTBN1, CAPN2, NFE2L2, CDC42BPA, RPS8, SLTM, CDC42EP3, CALM2, PELO, RPL7, MAPKAPK2, EIF5B,
NR3C1, RNF213, TXNRD1, VCAN, CSNK1A1, CAB39, FHL2, TPI1, LMNA, LDHA, EGFR, TNNC1, ATP6V0E1, BASP1, MAP1B, RPL37, NAP1L1, NPAS2, RPLP0, ETV1, PRPF40A, SERINC1, DST, GLIS3, NT5E

Decreased expression (100):
- GAPDH (glyceraldehyde-3-phosphate dehydrogenase)
- NRG1 (neuregulin 1)
- P4HB (prolyl 4-hydroxylase subunit beta)
- PTGS2 (prostaglandin-endoperoxide synthase 2)
- HSP90B1 (heat shock protein 90 beta family member 1)
- FN1 (fibronectin 1)
- VCL (vinculin)
- TMSB4X (thymosin beta 4 X-linked)
- GBE1 (1,4-alpha-glucan branching enzyme 1)
- MRPS6 (mitochondrial ribosomal protein S6)
- HSPA5 (heat shock protein family A (Hsp70) member 5)
- HLA-B (major histocompatibility complex, class I, B)
- SCD (stearoyl-CoA desaturase)
- SEC31A (SEC31 homolog A, COPII component)
- SLC5A3 (solute carrier family 5 member 3)
- ACTG1 (actin gamma 1)
- CANX (calnexin)
- EXT1 (exostosin glycosyltransferase 1)
- VEGFA (vascular endothelial growth factor A)
- PHLDA1 (pleckstrin homology like domain family A member 1)
- AEBP2 (AE binding protein 2)
- KCNMA1 (potassium calcium-activated channel subfamily M alpha 1)
- CXCL8 (C-X-C motif chemokine ligand 8)
- POTEF (POTE ankyrin domain family member F)
- ZFP36L1 (ZFP36 like 1 zinc finger CCCH-type)
- CYP1B1 (cytochrome P450 family 1 subfamily B member 1)
- CADM1 (cell adhesion molecule 1)
- ARF4 (ARF GTPase 4)
- RPL35A (ribosomal protein L35a)
- PTMA (prothymosin alpha)
- IGFBP3 (insulin like growth factor binding protein 3)
- ZCCHC7 (zinc finger CCHC-type containing 7)
- COPA (coat protein complex I subunit alpha)
- GRB10 (growth factor receptor bound protein 10)
- ASH1L (ASH1 like histone lysine methyltransferase)
- BIRC6 (baculoviral IAP repeat containing 6)
- TMEM263 (transmembrane protein 263)
- TAS2R14 (taste 2 receptor member 14)
- SQSTM1 (sequestosome 1)
- STC2 (stanniocalcin 2)
- TMSB10 (thymosin beta 10)
- SPAG9 (sperm associated antigen 9)
- LY6E (lymphocyte antigen 6 family member E)
- NDRG1 (N-myc downstream regulated 1)
- HMGB3 (high mobility group box 3)
- RAI14 (retinoic acid induced 14)
- FAM20C (FAM20C golgi associated secretory pathway kinase)
- IRAK3 (interleukin 1 receptor associated kinase 3)
- MYH9 (myosin heavy chain 9)
- RAB1A (RAB1A, member RAS oncogene family)
- MON2 (MON2 regulator of endosome-to-Golgi trafficking)
- ADIPOR2 (adiponectin receptor 2)
- UBC (ubiquitin C)
- RBM39 (RNA binding motif protein 39)
- EIF2AK3 (eukaryotic translation initiation factor 2 alpha kinase 3)
- KRT81 (keratin 81)
- TBC1D22A (TBC1 domain family member 22A)
- CALU (calumenin)
- INTS6 (integrator complex subunit 6)
- ETNK1 (ethanolamine kinase 1)
- DDX24 (DEAD-box helicase 24)
- POLR2A (RNA polymerase II subunit A)
- RBPJ (recombination signal binding protein for immunoglobulin kappa J region)
- HERC4 (HECT and RLD domain containing E3 ubiquitin protein ligase 4)
- ANKRD11 (ankyrin repeat domain 11)
- TENM4 (teneurin transmembrane protein 4)
- TMEM165 (transmembrane protein 165)
- PRKCA (protein kinase C alpha)
- INSIG1 (insulin induced gene 1)
- SETD5 (SET domain containing 5)
- RCOR1 (REST corepressor 1)
- EGR1 (early growth response 1)
- UBR5 (ubiquitin protein ligase E3 component n-recognin 5)
- HMGCS1 (3-hydroxy-3-methylglutaryl-CoA synthase 1)
- GOLGA3 (golgin A3)
- TNS3 (tensin 3)
- CTSD (cathepsin D)
- GNB1 (G protein subunit beta 1)
- GFPT1 (glutamine--fructose-6-phosphate transaminase 1)
- MAP1LC3B (microtubule associated protein 1 light chain 3 beta)
- PRH1 (proline rich protein HaeIII subfamily 1)
- ATN1 (atrophin 1)
- CD63 (CD63 molecule)
- SOS1 (SOS Ras/Rac guanine nucleotide exchange factor 1)
- GLG1 (golgi glycoprotein 1)
- NAV2 (neuron navigator 2)
- FNIP1 (folliculin interacting protein 1)
- NUMB (NUMB endocytic adaptor protein)
- HELZ (helicase with zinc finger)
- GPATCH2L (G-patch domain containing 2 like)
- ARHGAP35 (Rho GTPase activating protein 35)
- PDXDC1 (pyridoxal dependent decarboxylase domain containing 1)
- ZC3HAV1 (zinc finger CCCH-type containing, antiviral 1)
- BLZF1 (basic leucine zipper nuclear factor 1)
- PAFAH1B1 (platelet activating factor acetylhydrolase 1b regulatory subunit 1)
- PPIB (peptidylprolyl isomerase B)
- TUFT1 (tuftelin 1)
- SPDYA (speedy/RINGO cell cycle regulator family member A)
- PCNX4 (pecanex 4)
- SETX (senataxin)

Gene set: Trifluridine_SW 900
Trifluridine perturbation in SW 900 cell line (Tahoe Therapeutics)
